Gene set: SARS-BatSRBD_Day2_None_GSE50000
Species: Homo sapiens
Database: Harmonizome dataset GEO Signatures of Differentially Expressed Genes for Viral Infections
Study: GSE50000
Link: http://www.ncbi.nlm.nih.gov/geo/query/acc.cgi?acc=GSE50000
Set type: virus perturbation
Association: gene-virus associations by differential expression of gene following viral infection
Measurement: gene expression by microarray

Increased expression (300):
PCDH15 POLR3B SMCHD1 FABP9 METRNL GJD2 MKLN1 NAT2 CCDC127 OR2S2 LOC100505841 TRAPPC8 STRA8 VPS29 DCP2 GCM1 PNP ASCC3 LRRC19 FRMPD1 C3orf70 RXFP3 CLTRN TMPPE SRPK2
BMERB1 KLHDC10 IMPG2 CPLX1 WDR64 NAV2 HSPA13 RNPC3 BRWD3 PCDH10 CDH2 PHIP MGAT4C TMC3 SLC16A14 HSD17B2 AIMP1 KCNV1 TP53INP1 GDF6 SLC43A2 NARF DEDD2 TSLIG2 DNAJB7
SNX31 SPATA2L ZDHHC21 SEMA3E TTC24 TMEM229A IL40 ARHGEF9 PCDH11X NFRKB GEMIN8 CAPN8 HELB KLHL18 CEP192 ANKS4B STK32C BARX1 AGTPBP1 PCGF5 CRLF2 NRF1 OCM ACSL6 IL17B
HOXD3 TSPYL5 ACSS3 IKZF2 OR8A1 CCDC158 TRAPPC14 OR4K5 ANKDD1B OR52K2 LRBA R3HDM1 MSH4 DGUOK ZNF112 NCOA7 RSF1 SLC30A10 CDH18 AGFG1 CAB39L PCDHB8 ITFG1 EPB41 OPCML
THOC5 RCVRN ARL6IP6 GGA2 GSDME TNFSF4 HSD3B1 CCDC169 VXN TIA1 DRD5 TRPV3 PNN TNPO1 BRAF TYR NAT8B CCDC7 PTPN7 CLCNKA ADGRF1 PCDHB1 SMG1 UNCX SMYD4
QKI HEMGN SLC6A18 NOX3 BLTP2 CDK6 DTD1 DNASE1 TACR3 CORO2A COL24A1 TREH PCDH9 UPF3B RFWD3 PDS5A ATG16L1 SLC22A3 LRP1B TMEM81 ADD2 ONECUT1 CADPS2 RPS23 WDR3
ZNF711 VMO1 A1CF NUDT12 SHPK KEL SPATA16 FCF1 MTA2 PCF11 KCTD18 OR4K2 TAF7L TEX55 SLC25A32 HCRTR2 FLACC1 IL34 PTPRH DTNA ARMC7 MTIF2 SLITRK6 CEP97 AKAP3
PROM2 SPATA4 GABRG1 NSMCE2 OR5AP2 MIPOL1 ATXN2 C16orf78 HOXC6 ACACA MUC2 KRT6B UMPS CC2D1B PURG FKBP15 MYO3A CCR10 ECHS1 RHBDD2 EPB42 TSHR STAMBPL1 STX16 MAGEB1
UBE2E2 CAMK1D GREB1L SYT4 LOC100505767 TXNDC11 DPYS RNF170 BAZ1A TLL2 CCDC88B ADAMTS3 LUC7L BICD1 MKS1 G3BP2 GRB2 KCNH7 ADAMTS6 NMRK1 OR11H6 IZUMO1R LANCL2 GALR1 WIPF1
MBD2 WBP2NL TMED10 DDO IQCJ LUC7L2 KLHL14 GRK3 ATOH7 SYCP2 CCDC12 SLC22A2 HEATR6 TRPC7 RALGAPA2 INPPL1 HS3ST4 CHRNB2 IFNK ARID4B TIMM23 FGF16 SDCBP CDK12 EFCAB9
USF1 CEP295 IL12RB1 TDRD1 TTYH1 EPHA10 PPIA MINPP1 FOXJ3 KIF17 CCAR1 CASKIN1 CCNB3 PPP2R5E APBB1IP SACK1C PTPRN2 RPS10 OR3A1 SUN3 MICAL2 C8B TEX46 DLX3 PPP3CB
TSPAN12 XPR1 SH2D5 MOB3A NF1 RBKS AZIN1 FYCO1 GABRB3 HIGD1B TRPM3 GRIA4 TRIM37 ZNF616 GPLD1 TBX15 CRYBG1 FCRL5 GRIK1 GPATCH2 CATSPER2 MINDY4 KCNG4 RAI2 IGFBP1

Decreased expression (300):
LDOC1 NBR1 AIPL1 CACTIN SLCO1C1 PATE2 SNIP1 ARRDC5 RPGRIP1 AGTR2 SIGIRR MBOAT2 PCNX1 TUSC3 OR7C1 PCDH8 INPP5E GPR155 ACP3 RNF185 PANK4 AIRE ATP12A TKTL2 CCDC92
IL38 SCAND1 JMJD4 MRPS35 CRIPTO GPBP1L1 TYRO3 ADAM7 PTOV1 PLCZ1 SUCLA2 OR8D2 TENT5D CATSPERQ PKP4 TEX12 HRH2 NANOS2 OTUD6A RAI1 CTNNAL1 IMP4 OR4C3 PNMA8A GPR151
ZBTB49 HAO1 HIGD1C FRMD7 CMTM2 TM2D3 KCTD16 EPB41L4A GRM3 GRM5 OR6C70 NDFIP2 ADGRB2 MNX1 ARL10 ZC3HAV1L PKD1L2 COPS8 KRT31 SH3GL2 YTHDF2 GPR37 TCERG1L ADH4 CHRNA2
MKRN2 SPIN1 RIC8A GNRHR CCM2 RGS9BP CHRNA7 ZIC2 AGBL2 DSC3 HSD17B14 TMEM237 GPRIN1 FMN1 MAPRE3 METTL14 BRSK2 TKTL1 SMAD9 GRIN1 CYP2B6 SEC61A1 TXNDC8 FAF1 PBRM1
LRRC52 RNF167 TTC22 ACMSD PALM2AKAP2 EHD1 ZNF280B ALDOB DLG2 CRELD1 RPS6KC1 IL20RA FBXO41 PDGFC PNMA2 OR6B2 C1orf94 ABHD16A PTK2 NCOA5 CENPV SCNN1B FGB PTPRM LIPM
ONECUT2 FGF18 MYF5 ZNF775 PRKCQ POGK AHCYL2 POLD4 CACNA1H CDC42EP5 LGSN TUFT1 SSNA1 HAO2 INA ADGRE5 FOXN4 PCIF1 TP53TG5 GPR4 ADGRF2P EYA4 FRMD4A ACTL7B POLG2
HIP1 HGS THSD7B AMDHD1 ZMYM3 PAQR4 SNN EIF3E DIP2A OPTC CSF3 C16orf95 CIB3 MAP1LC3B TUBGCP4 RPS5 NR6A1 RHBDD1 PARD3 SMPD3 USP50 ESRRB CALCOCO1 EPO C21orf91
MED6 RAB6A SHISA9 PRMT2IP MAP3K12 DEDD RNPS1 TMUB2 MRPL14 PAX6 MYT1L LHFPL5 SIRAL1 DNAJC5G TMPRSS15 LUC7L3 TCFL5 ATG2B HS1BP3 SCN3A SYNCRIP CSNK2A2 KRTAP26-1 RAB11FIP3 CFAP107
SCN1A ACOT11 BCS1L HOXB1 PAM16 NCALD FADS6 OR51I1 MAFA EVPL FIGLA PRMT6 MAD2L1BP CACNA1B CDRT4 GLRA2 TGFA PPFIA3 ANGEL2 FBXW8 MYF6 SPRR3 CAND2 BAAT IWS1
IFT81 OR4N2 NHLH1 OR13C8 LMX1A IGFBPL1 KIF1C SPACA7 SLC12A7 ATP6AP1 ACTL6B UBQLN3 GEMIN4 KIF3B TRIB3 RPL5 NUDT18 SESTD1 MAGEB16 TMEM207 RRAS2 APLNR USP1 TNIP3 CD40LG
POLR2E CAPN7 MZT1 ABCC2 TPST1 CHMP3 WTAP OR9K2 TF JUND DAB2 ISL1 CABP4 TTC39B FHIP1A CACNA1I LRRC14 LCT DHRS13 SPPL3 SETD7 GPR143 SF3B5 OR52B6 ELFN2
PIAS3 RNASEH1 UPK1B IRF1 MRO ESYT3 TIMM17A FRMD8 FOXB1 NTSR2 PUSL1 TOP3A ASB16 NUDT14 TRIM7 CCDC18 LEMD3 KIAA0232 NUP35 SEC16A NRARP CCDC83 RTP2 ABO STYXL2
